# Expression In Expanded CAG Repeats Vs Control ESCs After 4D Of Neuronal Differentiation GSE9760

Organism: Mus musculus
Source: Enrichr library HDSigDB Mouse 2021
Set type: gene signatures collected for Huntington's disease research
Resource: https://www.hdinhd.org/

Genes (1633):
Abcd2, Abcf1, Abhd5, Abtb2, Acaa2, Acot10, Acsl6, Acss2, Acta1, Acta2, Actc1, Actg2, Actn3, Actn4, Actr1b, Adam19, Adamts1, Adamts15, Adamts20, Adamts3, Adamts5, Adcy1, Adcy7, Adcyap1r1, Add2,
Adgra2, Adgrb3, Adgrg1, Adgrg6, Adk, Adrb2, Adrb3, Afap1l2, Aff1, Aff2, Aftph, Agpat2, Ahdc1, Ahnak, Ahnak2, Ahr, Ahrr, Ajuba, Akap12, Akap9, Alcam, Aldh1a7, Aldh1l2, Aldoa, Alg6,
Alkbh8, Alox15, Alx3, Amot, Amotl2, Angpt1, Ank2, Ankfy1, Ankhd1, Ankra2, Ankrd11, Ankrd12, Ankrd45, Ano1, Ano4, Anxa1, Anxa11, Anxa2, Anxa3, Anxa4, Anxa5, Anxa6, Anxa7, Ap1ar, Ap1m2,
Ap1s3, Ap3m2, Apcdd1, Apela, Aplnr, Apod, Apoe, Apool, Appbp2, Arap2, Arap3, Arc, Arfgap3, Arfgef2, Arglu1, Arhgap24, Arhgap28, Arhgap29, Arhgap8, Arhgef16, Arhgef7, Arhgef9, Arid3b, Arl13b, Arl2bp,
Arl4c, Arl5b, Arl8a, Arpc5, Arrdc3, Arsk, Arx, Asb12, Aspm, Ass1, Asxl3, Atf3, Atg4c, Atl1, Atp10a, Atp10d, Atp2a2, Atp4a, Atp8a1, Atr, Atrx, Atxn1, Axin2, B3galnt1, B3gnt7,
B4galt4, Bach1, Bambi, Baz2b, Bbx, Bcam, Bcar1, Bche, Bcl2, Bdnf, Bet1l, Bex3, Bhlhe22, Bmerb1, Bmp2k, Bmp4, Bmp6, Bmp7, Bmpr1a, Bmpr1b, Borcs6, Bptf, Braf, Brd1, Brd3os,
Brd8, Brinp3, Brix1, Bscl2, Btg1, Btg2, Btg3, Btla, C1d, C1qtnf12, C2cd3, Cables1, Cabp7, Cacna1g, Cacna2d1, Cacna2d3, Calb2, Calca, Calcoco1, Calcr, Cald1, Calml4, Calr3, Camk1g, Capsl,
Card10, Cass4, Casz1, Catsperz, Cav1, Cavin1, Cbl, Cbln1, Cbr3, Cbx1, Cbx2, Cbx4, Ccdc158, Ccdc40, Ccdc85a, Ccdc89, Ccdc93, Ccn1, Ccn4, Ccnb1ip1, Ccnd2, Cct4, Cd151, Cd83, Cd9,
Cd99, Cdadc1, Cdc42ep1, Cdc50b, Cdh1, Cdh13, Cdh22, Cdh7, Cdh8, Cdk17, Cdk18, Cdk6, Cdkl2, Cdkn1a, Cdkn1c, Cdkn2b, Cdon, Cebpd, Celf4, Cemip2, Cend1, Cenpe, Cenpf, Cenpv, Cep112,
Cep170b, Cep41, Cep57l1, Cep68, Cfap97, Cflar, Cgas, Cgnl1, Chchd10, Chd2, Chd4, Chka, Chrdl1, Chrnb1, Chst2, Cib2, Cited4, Ckap4, Ckb, Cklf, Clcc1, Cldn10, Cldn3, Cldn4, Cldn6,
Cldn7, Cldn9, Clip1, Clip4, Clspn, Clu, Clvs1, Cmpk2, Cnn1, Cnn2, Cnnm1, Cnot4, Cnot7, Cnpy1, Cntfr, Cntnap2, Cntrl, Cobl, Col11a1, Col12a1, Col18a1, Col5a1, Col8a1, Colec12, Colgalt1,
Commd1, Copg2, Cp, Cpd, Cpe, Cpeb2, Cpne3, Cpne5, Crabp2, Crb3, Creb3l2, Creb3l4, Crebbp, Crip1, Cripto, Crk, Cryab, Csf1, Csnk2a2, Csrnp1, Csrp1, Cst3, Ctcf, Ctnnd1, Cul4b,
Cul5, Cxadr, Cxcl12, Cyb5r1, Cyfip2, Cyp26a1, Cyp26b1, Cyria, Dab2, Dach2, Dancr, Dbx1, Dcaf12l1, Dcc, Dclk1, Dctd, Dcun1d2, Dcx, Ddah1, Ddb2, Ddhd1, Ddhd2, Ddn, Ddx19b, Ddx3y,
Ddx46, Dennd2c, Depdc5, Deptor, Dgka, Dgkd, Dhcr24, Disp1, Dmc1, Dmrt3, Dmrta1, Dmrta2, Dmtn, Dnaaf19, Dnaja2, Dnajb4, Dnajb6, Dner, Dnm2, Dnmt3b, Dnmt3l, Dock5, Dock7, Dpp10, Dppa2,
Dppa4, Dpysl4, Dse, Dsg2, Dsp, Dst, Dstn, Dtl, Dtna, Dtx1, Dusp10, Dusp18, Dusp26, Dusp5, Dusp6, Dusp9, Dvl2, Dzip3, Ebf1, Ebf3, Ecpas, Ecscr, Edaradd, Edil3, Edn1,
Ednrb, Eef1d, Eepd1, Efcab12, Efna3, Efnb1, Egfr, Egln3, Egr2, Egr3, Ehbp1, Ehd4, Ehhadh, Eid1, Eif3a, Eif4ebp2, Eif4ebp3, Eif5, Elavl1, Elavl4, Eldr, Elf2, Ell2, Elovl2, Elp1,
Emid1, Eml5, Emx2, En1, En2, Eno2, Eno4, Enpp2, Enpp3, Epcam, Epha2, Epha3, Epha4, Eppk1, Eps8, Eras, Erbb3, Errfi1, Esrp1, Esrrb, Esyt1, Etaa1, Ets1, Etv1, Eva1b,
Evi5, Exoc3l4, Exoc6b, Eya4, Ezr, F11r, F2rl1, F3, Fabp3, Fabp7, Fads6, Fam13c, Fam149a, Fam151b, Fam181a, Fam181b, Fam184b, Fam204a, Fam43a, Fanca, Fanci, Fancl, Fat4, Fblim1, Fbln2,
Fbln7, Fbxl7, Fbxo15, Fbxo2, Fbxw11, Fbxw2, Fcgbpl1, Fermt3, Fezf1, Fezf2, Fgf4, Fgf5, Fgf8, Fgfbp1, Fgfbp3, Fhdc1, Fhl2, Fignl1, Filip1l, Fkbp7, Fktn, Flna, Flnb, Flnc, Flrt1,
Flrt3, Flt1, Fn1, Fnip1, Folr1, Fos, Fosl2, Foxa2, Foxc1, Foxd4, Foxg1, Foxh1, Foxo1, Foxp2, Frat2, Frg1, Frrs1l, Fry, Frzb, Fst, Fto, Fus, Fut9, Fyttd1, Fzd10,
Fzd5, Fzd7, Fzd8, G0s2, Gabbr1, Gabrb2, Gadd45a, Gadd45b, Gadd45gip1, Galnt2, Galnt3, Galnt7, Galr2, Gas1, Gas2l3, Gask1b, Gata3, Gbf1, Gbp2b, Gbx2, Gca, Gcdh, Gdap1, Gdf10, Gdf3,
Gdpd1, Gemin5, Ggcx, Ggnbp2, Gid4, Gjb4, Gjb5, Gjc1, Glb1l2, Gli1, Glipr2, Glrb, Glrx, Gm773, Gmps, Gnas, Gnb4, Gng2, Gng3, Gng7, Golga1, Golim4, Gon4l, Got1l1, Gp1bb,
Gpc2, Gpc3, Gpc4, Gpm6a, Gpm6b, Gprc5c, Gpsm2, Gpt2, Grb10, Grem2, Grhl2, Grhl3, Gsn, Gstm2, Gstm7, Gstt2, Gsx1, Gtsf1l, H2ax, Habp4, Hacd1, Hacd4, Haspin, Hbegf, Hck,
Hdac9, Hdgfl3, Heatr5b, Heatr6, Heph, Herc3, Hes1, Hes3, Hes5, Hhip, Hivep2, Hjurp, Hmcn1, Hmgxb4, Hmmr, Hnrnpa1, Homer2, Hook3, Hopx, Hoxa1, Hp1bp3, Hpgd, Hs3st3a1, Hs3st3b1, Hs6st1,
Hsd17b11, Hspa4, Hspb1, Hspb2, Hspb8, Hspg2, Hunk, Hus1, Hypk, Ibtk, Icam1, Id2, Id3, Id4, Ier3, Ifit2, Ifitm1, Ifitm2, Ift70a2, Igdcc3, Igdcc4, Igfbp2, Igfbp3, Igfbp4, Igfbp5,
Igfbpl1, Igsf11, Igsf21, Ikbkb, Ikzf1, Il17d, Il17rd, Il18, Il3ra, Ildr2, Ilk, Impact, Inca1, Inf2, Ino80e, Inpp5f, Insl6, Ints2, Ints6l, Intu, Iqgap1, Iqgap2, Iqsec2, Irak2, Irf2bp2,
Irf2bpl, Irf6, Irf8, Irs1, Irx1, Irx2, Irx3, Ist1, Itga3, Itga8, Itgb5, Itih5, Itpr2, Jak1, Jak2, Jam2, Jazf1, Jcad, Jph4, Jun, Junb, Jup, Kansl1, Kat7, Katnal2,
Kbtbd3, Kcna1, Kcna5, Kcnd1, Kcnf1, Kcnj3, Kcnk6, Kcnk9, Kcnma1, Kcnq1ot1, Kcnq2, Kdf1, Kdm5a, Kdm5c, Kif13a, Kif20b, Kif26b, Kif3a, Kif5b, Kif5c, Kifc2, Kirrel3, Klc3, Klf2, Klf3,
Klf5, Klf6, Klf7, Klf9, Klhl14, Klhl21, Klhl29, Kmt2e, Knl1, Knstrn, Krt18, Krt19, Krt7, Krt8, Kynu, L1td1, L3mbtl3, Lad1, Lama1, Lama5, Lamb1, Lamc1, Lamc2, Laptm5, Larp1b,
Larp7-ps, Lasp1, Lats2, Lbh, Lcorl, Ldb2, Ldha, Ldhb, Lefty1, Letm2, Lgals1, Lgals3, Lgalsl2, Lgr5, Lhx1, Lhx2, Lhx5, Lifr, Lig3, Lims1, Lin28a, Llgl2, Lmln, Lmo1, Lmo4,
Lmo7, Lnpk, Lonrf2, Lonrf3, Loxl2, Lpar4, Lpar6, Lpgat1, Lpin1, Lpl, Lpp, Lrig3, Lrp2, Lrp6, Lrrc23, Lrrc27, Lrrc3, Lrrc34, Lrrfip1, Lrrk2, Lrrn3, Lrrn4, Lrrtm3, Lrtm1, Ltb,
Luzp1, Lxn, Ly6h, Ly75, Lypd6, Lypd6b, Mab21l1, Mab21l2, Maf, Maff, Magea9, Magec2, Magi2, Malat1, Mamdc2, Maoa, Maob, Map1b, Map2, Map3k3, Map6, Map7, Map7d2, Map9, Mapk10,
Mapk4, Mapkapk3, Mapt, Marveld2, Masp1, Mast4, Matn2, Mb21d2, Mbd2, Mbnl2, Mbp, Mbtps1, Mcc, Mcph1, Mctp2, Mdfic, Me1, Me3, Mecom, Med1, Med26, Mef2a, Mef2c, Megf9, Meis1,
Meis2, Metap2, Metrnl, Mettl22, Mfap3l, Mfsd11, Mfsd2b, Mga, Mgst1, Mia3, Mid1ip1, Mir17hg, Mir22hg, Mirlet7d, Mis18bp1, Mkrn1, Mllt3, Mmd, Mme, Mmp16, Morc1, Moxd1, Mpp3, Mpzl2, Msx1,
Mta3, Mtcl3, Mtg1, Mthfs, Mtm1, Mtmr11, Mttp, Mtus1, Myadm, Mycbpap, Myh7, Myh7b, Myh9, Myl12b, Myl3, Myl4, Myl6, Myl9, Mylk, Mymx, Myo10, Myo1c, Myof, Naa12, Naa15,
Nabp1, Nalcn, Nanog, Nap1l5, Nasp, Nat9, Nav2, Ncam1, Ncapd3, Ncapg, Nceh1, Ncor1, Ndnf, Ndrg1, Ndufb1, Neat1, Nectin2, Nectin3, Nedd4, Nefm, Neil3, Nek1, Nek7, Net1, Neto1,
Neurod4, Neurog1, Neurog2, Nf1, Nfatc3, Nfe2l2, Nfia, Nfib, Nfkbia, Nfkbid, Nfkbiz, Nfxl1, Nhlh2, Niban2, Nicn1, Nid1, Nid2, Nim1k, Nipbl, Nkd1, Nktr, Nkx2-2, Nlk, Noct, Nodal,
Notch2, Npl, Npnt, Nppb, Npr3, Nptx2, Nr0b1, Nr2e1, Nr2f1, Nr4a1, Nr4a2, Nr4a3, Nrarp, Nrcam, Nrp2, Nsd3, Nt5c3b, Ntn4, Ntpcr, Ntrk2, Ntrk3, Nuak1, Nudt7, Nup153, Nupr1,
Nxf1, Nxf3, Obi1, Odc1, Olfml1, Olig3, Oprl1, Orai1, Orai3, Osbpl5, Ostf1, Otud1, Otud7b, Otx1, Otx2, P3h2, P4ha1, Pabpc4l, Pacc1, Pafah1b1, Pafah1b2, Pank1, Pank3, Pantr1, Papola,
Papolg, Pappa, Parm1, Patj, Patl2, Pawr, Pax3, Pax7, Pbrm1, Pbx4, Pcdh1, Pcdh17, Pcdh19, Pcdh7, Pcdh8, Pcdha1, Pcdha10, Pcdha11, Pcdha2, Pcdha3, Pcdha4b, Pcdha5, Pcdha6, Pcdha7, Pcdha8,
Pcdha9, Pcdhac1, Pcdhac2, Pcdhb17, Pcdhb19, Pcdhb2, Pcdhb3, Pcf11, Pcm1, Pcolce, Pcsk1, Pcsk2, Pcyt1b, Pdap1, Pdcd10, Pdcd2l, Pde4dip, Pde5a, Pdgfa, Pdgfb, Pdgfra, Pdk1, Pdlim1, Pdlim2, Pdlim3,
Pdlim4, Pdlim5, Pdlim7, Pdp1, Pdpn, Pdpr, Pds5a, Pdzd2, Pdzrn3, Peak1, Peg10, Peg3, Peli1, Penk, Perp, Pex1, Pex13, Pex6, Pfkfb3, Pfkl, Pfkp, Pgm1, Phf10, Phf12, Phf21b,
Phka1, Phlda2, Phlda3, Phox2a, Phox2b, Phyhipl, Pid1, Piezo1, Pign, Pih1d2, Pik3cb, Pik3r5, Pim1, Pim2, Pim3, Pimreg, Pitx2, Pkdcc, Pkp2, Pla1a, Pla2g15, Pla2g1b, Pla2g7, Plagl1, Plcd1,
Plce1, Plcxd1, Plcxd3, Plekha1, Plekhf2, Plk2, Plod2, Plp1, Plp2, Plppr1, Plxna2, Pmaip1, Pmepa1, Pnpla3, Pnpt1, Podxl, Pogz, Polb, Polr1a, Pou3f1, Pou3f2, Pou3f3, Pou3f4, Pou4f1, Pou5f1,
Ppard, Ppcs, Ppdpf, Ppig, Ppil6, Ppp1r13b, Ppp1r17, Ppp1r3b, Ppp2r5e, Ppp3r1, Ppp4r3b, Prag1, Prdm1, Prdm16, Prickle1, Prkaa2, Prkar1b, Prkar2a, Prkar2b, Prkd3, Prkg1, Prkg2, Prkx, Prmt8, Prmt9,
Prokr1, Prpf38a, Prpf40a, Prph, Prr5, Prss23, Prss8, Psma8, Psme4, Ptar1, Ptch1, Ptch2, Ptchd1, Pter, Ptger4, Pth1r, Pth2r, Ptk2, Ptk2b, Ptpn14, Ptpn3, Ptpn6, Ptprm, Ptprn2, Ptprz1,
Ptrh2, Ptx3, Pum1, Purg, Pus10, Pvr, Pvt1, Pwwp2a, Pxdc1, Pxylp1, Pycard, Pycr1, Qtrt2, Rab11fip1, Rab1a, Rab22a, Rab25, Rab36, Rab3c, Rab40b, Rab6b, Rad23b, Radil, Rai1, Rai2,
Ralgapa1, Ralyl, Ramp2, Ranbp17, Rap2c, Rapgef6, Rarg, Rasal2, Rasgrp2, Rasgrp3, Rasl11b, Rassf2, Rassf3, Rb1, Rbfox3, Rbis, Rbks, Rbm24, Rbm3, Rbm39, Rbm5, Rbms1, Rbms3, Rbmx, Rbp4,
Rbpms2, Rcan2, Rdh10, Rdx, Reep5, Rerg, Resf1, Rest, Ret, Rexo1, Rfc1, Rflnb, Rfx4, Rgs20, Rgs9bp, Rhobtb3, Rhpn2, Ric1, Ric3, Rictor, Ripk2, Ripk4, Ripply3, Rln1, Rmdn1,
Rnase4, Rnf128, Rnf157, Rnf17, Rnf170, Rnf225, Rnf227, Rnpc3, Ro60, Robo1, Robo3, Ror1, Rpl11, Rpl39l, Rps17, Rps20, Rps6ka5, Rptor, Rrbp1, Rsad1, Rspo2, Rspo3, Rspry1, Rtn4, Rtn4rl2,
Rufy1, Rufy2, Rufy3, Runx1t1, Rwdd3, S100a10, S100a11, S100a6, S1pr3, Sack1h, Sall3, Sall4, Samd5, Sbf2, Scaf11, Scai, Scaper, Scara3, Scg3, Schip1, Scn1a, Scube2, Sdc4, Selenop, Sema3a,
Sema3c, Sema3e, Sema5b, Sema6a, Senp7, Septin5, Septin8, Serinc5, Serpinh1, Serpini1, Sertad1, Sertad4, Sesn2, Setd7, Setx, Sfi1, Sfn, Sfrp1, Sgce, Sgip1, Sgms2, Sgtb, Sh3bgr, Sh3bp4, Shb,
Shc1, Shc3, She, Shh, Shisa2, Shisa9, Shmt1, Shprh, Shroom2, Shroom3, Sim1, Sirpa, Sirt5, Six1, Six6, Skap2, Skil, Slc10a7, Slc12a4, Slc12a5, Slc16a3, Slc1a4, Slc20a1, Slc25a30, Slc27a2,
Slc27a3, Slc2a3, Slc32a1, Slc35d1, Slc35d3, Slc39a4, Slc39a8, Slc40a1, Slc43a2, Slc45a3, Slc4a11, Slc4a7, Slc5a5, Slc75a1, Slc7a3, Slc7a6os, Slc7a7, Slc8a3, Slc9b1, Slco3a1, Slit2, Slitrk1, Slitrk4, Slitrk6, Sltm,
Smad6, Smad7, Smagp, Smarca2, Smarcc1, Smc1a, Smc2, Smc4, Smc6, Smoc1, Smpdl3a, Snai1, Snai2, Snhg7, Snrnp70, Snw1, Snx5, Sorbs2, Sorcs1, Sostdc1, Sowahb, Sox11, Sox17, Sox6, Sox9,
Sp4, Spag5, Spag9, Sparc, Spdya, Speg, Spg11, Spink1, Spint1, Spint2, Spock3, Spp1, Spred2, Spry1, Spta1, Sptbn1, Spx, Srf, Srgap3, Srgn, Srp72, Srpk2, Srr, Srrm1, Srrm2,
Srrm4, Srsf11, Srsf7, Ssbp2, St14, St18, St3gal6, St8sia1, St8sia4, Stap2, Stat5b, Stau2, Stbd1, Steap1, Stk26, Stmn2, Ston2, Stox2, Stum, Stx3, Stx8, Sulf1, Susd6, Suz12, Syde1,
Syk, Synj2, Synm, Synpo2l, Syt1, Syt13, Syt7, Taf15, Taf1d, Taf2, Tagln, Tagln2, Tagln3, Tal2, Tanc1, Taok1, Tapbp, Tbc1d4, Tbrg1, Tcaf1, Tcea3, Tceal9, Tcf12, Tcf7l1, Tcim,
Tcp11x2, Tdh, Tec, Tek, Tenm2, Tenm4, Terf2ip, Tesk2, Tesl2, Tex26, Tfcp2l1, Tfe3, Tgfb1i1, Tgfb2, Tgfbr1, Thbs1, Thnsl2, Thoc2l, Thtpa, Thy1, Timp2, Timp3, Tinagl1, Tiparp, Tlcd2,
Tlk2, Tln1, Tlr2, Tm9sf1, Tm9sf3, Tma16, Tmbim1, Tmcc3, Tmem150c, Tmem163, Tmem17, Tmem175, Tmem178b, Tmem218, Tmem238, Tmem33, Tmem51, Tmem63b, Tmem88, Tmem8b, Tmlhe, Tmprss5, Tmsb10, Tmtc2, Tnc,
Tnfaip2, Tnfaip3, Tnfaip6, Tnfrsf12a, Tnfrsf19, Tnfrsf21, Tnfsf11, Tnks, Tnnc1, Tnrc18, Tnrc6a, Tnrc6c, Tomm40l, Tox, Tox3, Tpcn1, Tpd52l1, Tph1, Tpi1, Tpm1, Tpm2, Tra2b, Tram1l1, Trh, Tril,
Trim2, Trim35, Trim37, Trim6, Trim9, Triml1, Trmt1, Trps1, Tsc22d3, Tspan17, Tspan18, Tspo, Ttbk2, Ttc14, Ttc32, Ttc8, Ttf1, Ttll7, Ttpa, Tuba4a, Tubb2b, Tubb6, Tubgcp2, Tut4, Tvp23a,
Twist1, Txlnb, Txnip, Ube2i, Ubr5, Ucp2, Uevld, Ulbp1, Unc119, Unc45b, Unc5c, Upp1, Usp11, Usp34, Usp8, Utf1, Utp11, Uty, Vapb, Vasn, Vav3, Vcam1, Vcl, Vegfc, Vgf,
Vgll3, Vps35, Vps54, Vrk2, Vrtn, Vstm2a, Vwc2, Wac, Wasf3, Wasl, Wdpcp, Wdr1, Wdr17, Wdr19, Wdr33, Wdr38, Wdr62, Wnk1, Wnt1, Wnt5a, Wnt5b, Wnt7b, Wnt8a, Wnt8b, Wscd1,
Wwox, Xkr6, Xpr1, Xrn1, Ydjc, Ykt6, Ywhaz, Zbtb16, Zbtb43, Zc3h11a, Zc3h13, Zc3h15, Zc3h6, Zcchc14, Zdbf2, Zdhhc20, Zfand4, Zfat, Zfhx4, Zfp2, Zfp3, Zfp36, Zfp42, Zfp62, Zfx,
Zic1, Zic3, Zic5, Zkscan1, Zmat1, Zmynd11, Zmynd8, Zscan10

Study: GSE9760
